Gene set: MCF7 NINTEDANIB 1ΜM 24H
Species: Homo sapiens
Database: Enrichr library Sciplex Drug Perturbation Signatures 2025
Set type: genes differentially expressed after treatment with a drug or compound
Resource: https://jaspar.elixir.no/

Up-regulated or higher (498):
RABGAP1L, RAI1, MPLKIP, MTCH2, RNASEH1, THUMPD2, TRIM56, HSH2D, MYOF, ITGB5, KIAA0513, GLDN, PLEKHF2, RABGAP1, HSPB1, FBXO42, BICD1, PLCB4, TLK1, FGGY, SPATS2, HIVEP3, DNAJB6, EIF2AK2, SESTD1,
RNF115, TCEAL6, SRGAP1, LDLRAD3, TBC1D9, GLCCI1, GRHL2, H4C8, PTPN21, SPOP, POLR2A, LRBA, H2BC8, CPT1A, NCOA4, SLC39A6, ANO10, ITGB1BP1, COX5B, ELAPOR1, BAZ1A, MSI2, CELSR2, H2AC6, TBC1D9B,
ARID2, UST, TBK1, LURAP1L, STC2, TCF25, FNBP4, ERGIC1, KIAA1217, CFAP97D1, ERP44, HAGH, FAM13B, IBTK, TTC28, NRAS, SYNJ2BP, PTPRG, RAB27B, ETFA, AFF1, SAMD12, DUSP16, PTPN12, ABL2,
KLHL5, CUX1, MYO16, PHACTR4, CERS4, MACC1, EPHA6, EPB41L1, HNMT, BLVRB, DOCK8, RPL11, PRKG1, ATP2C2, NCAM2, PRXL2A, KIAA0319L, GAN, CCDC170, TMTC2, ELOVL2, HDAC8, CALCR, IKZF2, GON4L,
ANXA9, PHF20, DENND4C, LDHD, SIK3, GSK3B, PHF21A, ZNF43, AGR2, CDC42BPA, AMOTL1, HELZ, CHCHD3, STK38, PIAS1, RREB1, OBSL1, MUC16, BRWD3, CCDC159, SPTLC1, RAP1B, ZNF516, RHOD, HERC1,
UGCG, AEBP2, MGAT4A, ERGIC3, TRPC4AP, RAB11FIP1, SASH1, TXNRD1, TRIM37, CBFA2T2, MYCBP2, CENATAC, DCP1A, NR3C1, FBH1, XBP1, JAK2, H2BC5, TNFRSF11B, HECTD2, EPHA7, NPNT, BMPR2, BNIPL, SPTSSB,
FBP1, FRS2, TBC1D23, ESR1, ZFHX3, ATXN7, TPM4, CPLANE1, ERBB4, NPEPPS, DST, PLIN3, CDKL5, TXNIP, GDNF, PDCD4, TOM1L2, ARHGEF12, SH3YL1, INSIG1, SLC19A2, ZBTB20, RUSC2, PUM2, ZNF609,
BAG1, TTBK2, GLRA3, TMEM64, ANK3, IGF2R, ABCC5, UBE2H, GK5, DIP2B, PSMA1, TTC9C, ATE1, ABHD17C, ATF7IP, STAT3, LIN7A, ITPRID2, FRAS1, RMDN1, PANK3, ROCK2, TFF1, COBL, MGLL,
KCNH8, TPD52, ATP6V1G1, RGS6, RPL28, TAOK3, SREBF2, PHTF1, DSCAM, SLC25A25, UTP14C, MARK2, MORF4L2, ACBD6, MEAF6, CRACDL, ZNF217, SH3GLB2, BCAS1, OSBPL9, BBX, ZMYND8, IFRD1, CAPN9, RHOBTB3,
MAFB, PRLR, SYNGR2, APOD, LNX1, BABAM2, TRIM24, GIPC1, KIF13B, HERC4, TTC3, CD44, STC1, XIAP, SCUBE2, RIGI, RFX7, LSM14B, LPCAT3, LPGAT1, DECR1, ATRX, PIK3C2A, POGZ, MACROD2,
KIF1B, INVS, SVIL, CERS2, CALM1, ZER1, PTMS, CREBRF, ZHX3, CSRP1, PTK2, KPNA3, HLA-E, APPBP2, EVL, ATOSA, LRP1B, ARHGAP24, ATP6V0A1, DDX17, KRT19, EPC1, STRN, MVP, OVOL2,
RAB29, RSF1, CSTPP1, USP32, FOXN3, ELF3, FBXL17, RAB10, MAPK10, CEMIP2, HECW2, CERS6, RBM23, BCL2L1, NRG3, BASP1, SNED1, RBMS2, TENT5A, SLC7A2, FHIT, TRERF1, PTPN2, VAV3, TRAFD1,
SGCG, EEIG1, HS3ST3A1, PTMA, ASH1L, ALCAM, PDSS2, MYL6, EIF5B, UGDH, VGLL4, CFLAR, NAXE, DIAPH2, ATP13A3, DDI2, SLC24A3, MEIS1, RNASE3, KRT13, NUFIP2, NFATC3, KAZN, TINCR, KDM5B,
RAMP3, ELOF1, RPAP2, PURA, FLNB, TMC4, LMNA, FAM107B, BAZ2B, PRKAA1, RNFT1, LARGE1, HP1BP3, MED23, GNGT1, PTPN4, ST6GALNAC2, TBC1D5, MAN1A1, CNKSR3, COPG1, SERBP1, RALA, ARF4, FGF12,
LRMDA, RPL29, MSMB, HMCN1, BMERB1, SLC6A14, MUC5AC, DRAM1, HEATR6, PNKD, RAPH1, MKNK2, MAP4, CTNND2, NAA50, COX6C, GNA14, BCAM, LGALS3, GDPD1, ZMYM4, MMP16, RAB31, FAR1, IGFBP5,
FGFR1OP2, SLC12A6, AK3, PPM1E, CPEB2, PARD6B, UBA52, BCAS3, DCAF6, SH3KBP1, BCAS4, DOP1A, STARD10, PREX1, TWSG1, COPE, HOOK2, KRT8, FIBP, AKIRIN1, CCDC148, SETD2, EEIG2, PDZRN3, CDH18,
KRR1, ADCY1, ABCA5, ARFGEF1, POLR3A, SLC25A29, N4BP2L2, GSN, FANCL, ELAPOR2, ZBTB4, GRIK5, ATRNL1, PHPT1, RPL35A, ELOVL6, HSCB, INTS6, PDE8A, FGD3, DHX36, WWTR1, ERC2, LARP4B, TRIM44,
MCC, CAMSAP2, MBD5, DCDC2, TOGARAM1, CTBP2, ZBTB38, NRCAM, SMIM14, CHD9, LDB2, ATP8B1, NUCB2, MAGED1, SLC26A2, PACS1, MYO6, THRB, GATA3, MAGED2, RPS3, TBCK, LPP, GREB1L, TRA2A,
TAC4, ICA1, AKT1, SEPHS2, SLC1A2, GALNT1, MRPL10, PPL, CTNNA3, RGS17, PEDS1, METAP2, MIB1, ZKSCAN1, NAALADL2, GINM1, LYPD6B, ATP2A3, SH3BP5, EIF4G3, NCEH1, CLMN, USF3, RPL23, TMEM63A,
SYT1, AHCYL1, SOS1, SCFD1, TP53BP1, TBL1XR1, PDE7A, MYO1E, SUPT3H, PPM1H, DMXL2, MYL12B, ELP2, SPDEF, DNAH14, BICRAL, ITPR2, SHANK2, ABHD3, METRNL, SIAH2, PHYKPL, MLPH

Down-regulated or lower (500):
ACTG1, ACTR3, ADAMTS19, ADIPOR2, ADNP, AGAP1, AGPAT2, AHCTF1, AK1, AKAP9, ALMS1, ANAPC5, ANKRD11, ANKS1B, ANLN, ANXA2, AP2M1, APBB2, APRT, AREG, ARHGAP10, ARHGAP26, ARHGAP35, ARID1A, ARID1B,
ARL6IP1, ARPC2, ASAP2, ASCC3, ASPM, ATAD2, ATG7, ATP1A4, ATP2B1, ATP6V1A, AZIN1, BICDL1, BIRC6, BMP7, BRCA1, BRCA2, BRI3BP, BRIP1, BSG, BTBD1, BUB1, CA12, CA8, CACNG4, CADPS2,
CALR, CAMK2G, CANX, CCND1, CCNT2, CCSER1, CD151, CD24, CD81, CDK17, CDV3, CELF1, CENPE, CENPF, CENPP, CHD1, CHD6, CHD8, CHLSN, CLDN7, CLIC4, CLSTN2, CLTC, CMSS1, COX8A,
CTSD, CYBA, CYP1B1, CYRIB, DAAM1, DCAF5, DCAF7, DDX46, DHTKD1, DHX9, DIAPH1, DIDO1, DIP2A, DIS3L2, DLGAP4, DNAJC5, DOP1B, DPYD, DSPP, DTNBP1, EEF2, EHBP1, EIF3E, EIF4B, EIF4G1,
EIF5AL1, EMP2, ENO1, EP400, EPS15L1, ESRP1, ETF1, EXT1, EZH2, EZR, FAF1, FAM168A, FANCA, FARP2, FASN, FBXL18, FGD4, FLNA, FNDC3B, FOXK2, FTH1, FZR1, GABPB1, GALNT6, GAPDH,
GAPVD1, GATAD2B, GFRA1, GINS2, GLG1, GLUL, GLYR1, GMPS, GNA12, GNAQ, GNAS, GOLGA3, GPHN, GRB2, GSE1, H1-10, H2AZ2, HACD2, HCFC1, HDGFL3, HECTD4, HIVEP1, HM13, HMGB1, HNRNPA2B1,
HNRNPC, HNRNPU, HS6ST3, HSP90AB1, IARS1, IGF1R, INO80, INPP4B, IQGAP1, ITFG1, ITPK1, JAK1, JUP, KANSL1, KARS1, KATNBL1, KATNIP, KCMF1, KCNK6, KDM2A, KHDRBS1, KIF13A, KIF23, KIF5B, KLHDC10,
KMT2C, KNL1, KPNA2, KPNB1, LAMA5, LAMP2, LDHA, LDLR, LGALS3BP, LIN54, LLGL2, LOC112694756, LONRF2, LRPPRC, LY6E, MACF1, MACROH2A1, MAD1L1, MAGI3, MALRD1, MAP2K1, MAP3K20, MAP4K4, MAP4K5, MARCHF6,
MAST2, MCM7, MDM4, MDN1, MED13, MED13L, MEF2A, METTL16, MGMT, MGP, MKI67, MLEC, MNAT1, MPP2, MRPL13, MRTO4, MTDH, NACC1, NAP1L1, NARS2, NAV2, NCAPD2, NCAPG2, NCOR1, NCOR2,
NDUFAF6, NEBL, NF1, NFIB, NHERF1, NLN, NONO, NOP58, NOTCH2, NPAS3, NPDC1, NR2F2, NRF1, NRIP1, NRP1, NSD1, NSD2, NSMCE2, NT5C2, NTN1, NUCKS1, NUP155, NUP160, NUP62, NVL,
P4HB, PA2G4, PABPC1, PAFAH1B1, PARD3, PBX1, PBX3, PCBP3, PCDH7, PCED1B, PCSK6, PDS5B, PDXK, PFKL, PGR, PHB2, PHC3, PIEZO1, PITPNB, PITPNC1, PKM, PKP4, PLCB1, PLEKHB2, PLK2,
PLXNA4, PMEPA1, POLE, POLK, POLR1A, POLR1B, POM121C, POTEF, POU2F1, PPA1, PPFIA1, PPIB, PPIG, PPM1G, PPP1CA, PPP1R12B, PPP2R5C, PPP3CA, PPP6R2, PRC1, PRDX5, PRKAR1B, PRKAR2A, PRKCSH, PRKDC,
PRKRIP1, PROC, PRPF8, PRR11, PRRC2B, PRRC2C, PSMA7, PSMB4, PSMC5, PSMD1, PSMD6, PTBP3, PTGES3, PTPN3, PTPRA, PTPRF, PTPRK, PTRH2, RAB22A, RABL6, RANBP17, RAP1A, RASA2, RASGRP1, RBM14-RBM4,
RBM15, RBMX, RDH11, REPS1, RERE, RFWD3, RMND5B, RNPS1, RPL10A, RPL37A, RPL7A, RPLP1, RPLP2, RPN2, RPS16, RPS2, RPS4X, RPS6, RPS8, RTN3, RTN4, RUNX1, SACK1B, SAP130, SAP30BP,
SAPCD2, SART1, SATB2, SCAPER, SCARB1, SCD, SDK1, SEC16A, SECISBP2, SEL1L, SEMA3C, SENP5, SENP6, SEPTIN11, SEPTIN9, SERINC1, SERINC3, SERPINA2, SERPINA3, SET, SETD3, SF3B2, SFPQ, SH3D19, SHISA9,
SHROOM2, SHTN1, SIDT1, SIL1, SIN3A, SIPA1L1, SKA2, SLC12A2, SLC16A6, SLC1A5, SLC25A2, SLC35E1, SLC38A10, SLC3A2, SLC44A1, SLC4A7, SLC7A5, SLF2, SMAD3, SMARCA4, SMARCC1, SMARCC2, SMC4, SMG1, SND1,
SNRPA, SNX4, SNX5, SOX13, SPG11, SPTBN1, SRMS, SRRM1, SRRM2, SSR4, STMN1, SUGP2, SULF2, SUPT16H, SYNE2, SYTL2, TAF4, TAMM41, TANC2, TAOK1, TBL1X, TCERG1, TCF7L2, TENM3, TET2,
TEX2, THADA, THBS1, THOC2, TIAM1, TIAM2, TMBIM6, TMEM120B, TMEM245, TMEM65, TMEM87A, TMPO, TMPRSS4, TNRC18, TOP1, TOP2A, TP53, TPI1, TPM3, TPX2, TRAP1, TRIM33, TRMT2B, TRPM7, TRPS1,
TSC22D1, TTC17, TTLL10, TUBA1B, TUBB, TUBB4B, TUBD1, TUG1, TYMS, UACA, UBA2, UBAP2, UBE2D2, UBE2E2, UBE2G1, UBE2I, UBL3, UBL4A, UBQLN1, UBR4, UBTF, UGGT1, ULK1, UNC45A, UPF1,
USP34, UTRN, VAPB, VARS1, VAV2, VMP1, VPS72, VTI1A, VWA8, WDR33, WWOX, XPO1, XPO4, XRCC4, XRCC5, YWHAZ, ZBTB35, ZDHHC12, ZFP36L1, ZFP64, ZNF106, ZNF367, ZNF592, ZNF638, ZRANB3
